Organism: Homo sapiens
Source: Harmonizome dataset CM4AI KOLF21J CRISPRi Gene Perturbation Atlas
Set type: gene perturbation
Association: gene-gene perturbation associations by differential expression of gene A following perturbation of gene B
Measurement: gene expression by RNA-seq

Increased expression (236):
PDF, MEIOSIN, DUSP9, GTPBP6, TEKT5, CPLX4, CEP295NL, TSPAN32, TUBB1, SNTN, TMPPE, FAM90A26, RBBP8NL, GREM1, C1orf162, TMEM176B, SAMD7, KLF9, TAS2R30, MBOAT4, CDKN2A, PLEKHG7, FOLR1, NR1H4, HDC,
XPNPEP2, IZUMO4, ATP13A5, OR2A5, NKX3-1, FPR1, TBX21, RAET1G, HNF4A, ASB15, MS4A4E, SLC26A1, TRPV5, BSX, ZNF556, TDRD6, MEIKIN, TMEM45B, LONRF3, NPIPA3, SPINK13, OTUD6A, OR52E8, SERPINA11, PRODH2,
EYS, NRAP, SULT1A4, UCN2, OPRL1, RPE65, ADAD2, SPAG6, OR1R1, PNMA8B, SEPTIN14, CXCL13, FRG2C, KRT80, FMOD, TAF9B, SMLR1, SLC2A5, TMPRSS3, NFILZ, H2AC1, FAM90A12, CSNK2A2IP, SPEGNB, PRR20G,
LINC02268, REELD1, OOSP4B, MDFIC2, OR52P1, CFAP276, PROX2, IFIT1B, PDE1B, GOLGA6L4, OR8D4, AMBN, IRF5, MAGEB3, CLDN5, C5orf52, RPS15, OAS2, MIP, OR2L2, ARL14EPL, GATA3, PRG4, ROPN1, WNT9B,
FRK, PABPC1L2B, C7orf57, PLB1, CCR8, RAB44, SPINK9, CHI3L1, DHH, P2RX6, DMTN, PRPH, PRAM1, HLA-DQA1, PHOX2A, EPX, PTPN20, LY96, HHIPL2, GFRAL, NPAS3, CPO, DES, PRR23A, HKDC1,
TRADD, KLF2, SLC6A13, IRGM, RSPH10B, DQX1, ENTPD8, RAD51AP2, POF1B, RGS11, IL17REL, KRT3, IFNL4, LRRC74A, APOL4, DLX3, OSR1, OR14A2, NPC1L1, ZC2HC1B, NPR3, KCNA1, SGCA, GJB6, NPY2R,
DRC7, VMO1, MMP12, OR52N5, GRAPL, PRTN3, NR5A1, PLCD4, LY6G6D, IP6K3, NXF3, SLC38A11, ANGPTL5, CD8B, MMP10, LAMP3, PPIL6, NUP188, NWD1, SFTPD, KMT5B, ADAMTS20, STEAP3, FLNA, SV2B,
SLC25A39, PREB, SWI5, ZNHIT2, CERT1, RNF41, CER1, PCDH11X, NRIP2, ADAP1, EEF2K, GPKOW, GCFC2, EPM2AIP1, DBF4B, ARL5B, NEU4, PRPF39, OR52N2, LYPD5, HSPB6, CRYBB3, TNFAIP8, SIDT2, ZFPM1,
MYO7A, FAM186B, EDNRB, GNG11, CTSB, GLOD4, SYT3, BBLN, DYNC2I2, MMP11, POLR2B, C2orf81, RFC3, CEP76, POLL, SP2, C3orf38, CDH8, TAF1, SEC22B, ARL6IP1, TXNDC17, SPAG5, SHISA9, HCN4,
RPL15, RCBTB2, VAPB, GMPPB, LSMEM2, ZBTB25, PPP6C, DDX19B, LRTM1, TBCA, GYS1

Decreased expression (110):
- TRDN (triadin)
- IFI6 (interferon alpha inducible protein 6)
- SEMA6A (semaphorin 6A)
- WDHD1 (WD repeat and HMG-box DNA binding protein 1)
- IFI27L1 (interferon alpha inducible protein 27 like 1)
- ZCCHC7 (zinc finger CCHC-type containing 7)
- XPR1 (xenotropic and polytropic retrovirus receptor 1)
- RPP30 (ribonuclease P/MRP subunit p30)
- LTBR (lymphotoxin beta receptor)
- LGR4 (leucine rich repeat containing G protein-coupled receptor 4)
- RBP7 (retinol binding protein 7)
- AMDHD1 (amidohydrolase domain containing 1)
- FGF9 (fibroblast growth factor 9)
- C1QL2 (complement C1q like 2)
- FXYD3 (FXYD domain containing ion transport regulator 3)
- ESR1 (estrogen receptor 1)
- GABRG1 (gamma-aminobutyric acid type A receptor subunit gamma1)
- TMEM233 (transmembrane protein 233)
- KCNJ4 (potassium inwardly rectifying channel subfamily J member 4)
- CHRNG (cholinergic receptor nicotinic gamma subunit)
- SGPP2 (sphingosine-1-phosphate phosphatase 2)
- CPLX1 (complexin 1)
- VCL (vinculin)
- PCDHA6 (protocadherin alpha 6)
- CFAP58 (cilia and flagella associated protein 58)
- ATP12A (ATPase H+/K+ transporting non-gastric alpha2 subunit)
- CNDP1 (carnosine dipeptidase 1)
- PTPN6 (protein tyrosine phosphatase non-receptor type 6)
- DDTL (D-dopachrome tautomerase like)
- SERPINA5 (serpin family A member 5)
- CNGB3 (cyclic nucleotide gated channel subunit beta 3)
- CFAP47 (cilia and flagella associated protein 47)
- DAPL1 (death associated protein like 1)
- NIBAN3 (niban apoptosis regulator 3)
- LRRC32 (leucine rich repeat containing 32)
- GBA3 (glucosylceramidase beta 3 (gene/pseudogene))
- PNLIPRP2 (pancreatic lipase related protein 2 (gene/pseudogene))
- CARD9 (caspase recruitment domain family member 9)
- KCNH3 (potassium voltage-gated channel subfamily H member 3)
- NDP (norrin cystine knot growth factor NDP)
- TMIGD1 (transmembrane and immunoglobulin domain containing 1)
- USP31 (ubiquitin specific peptidase 31)
- LBHD1 (LBH domain containing 1)
- TENT5C (terminal nucleotidyltransferase 5C)
- CYP26A1 (cytochrome P450 family 26 subfamily A member 1)
- DUSP5 (dual specificity phosphatase 5)
- ANGPT1 (angiopoietin 1)
- GPR34 (G protein-coupled receptor 34)
- IL17C (interleukin 17C)
- MAP2K2 (mitogen-activated protein kinase kinase 2)
- CACYBP (calcyclin binding protein)
- GABARAPL2 (GABA type A receptor associated protein like 2)
- INSR (insulin receptor)
- USP9X (ubiquitin specific peptidase 9 X-linked)
- TUT7 (terminal uridylyl transferase 7)
- LASP1NB (LASP1 neighbor)
- SYN3 (synapsin III)
- CUL4B (cullin 4B)
- MKX (mohawk homeobox)
- PHIP (PHIP subunit of CUL4-Ring ligase complex)
- SERPINH1 (serpin family H member 1)
- TRIM44 (TRIM family member 44)
- TDRD12 (tudor domain containing 12)
- MATCAP1 (microtubule associated tyrosine carboxypeptidase 1)
- CDR2L (cerebellar degeneration related protein 2 like)
- NLK (nemo like kinase)
- GPATCH11 (G-patch domain containing 11)
- DLGAP4 (DLG associated protein 4)
- STAM2 (signal transducing adaptor molecule 2)
- PCLO (piccolo presynaptic cytomatrix protein)
- SLC39A11 (solute carrier family 39 member 11)
- BAZ1B (bromodomain adjacent to zinc finger domain 1B)
- GOT2 (glutamic-oxaloacetic transaminase 2)
- SGK3 (serum/glucocorticoid regulated kinase family member 3)
- TTPAL (alpha tocopherol transfer protein like)
- FAM117B (family with sequence similarity 117 member B)
- GAB2 (GRB2 associated binding protein 2)
- PIK3R5 (phosphoinositide-3-kinase regulatory subunit 5)
- DUSP11 (dual specificity phosphatase 11)
- NLRC5 (NLR family CARD domain containing 5)
- SYPL2 (synaptophysin like 2)
- KLC2 (kinesin light chain 2)
- CDC14B (cell division cycle 14B)
- METTL24 (methyltransferase like 24)
- DUSP8 (dual specificity phosphatase 8)
- ADAMTSL2 (ADAMTS like 2)
- ENPP3 (ectonucleotide pyrophosphatase/phosphodiesterase 3)
- TENT4A (terminal nucleotidyltransferase 4A)
- PGCKA1 (PDCD10 and GCKIII kinases associated 1)
- ESD (esterase D)
- TAF3 (TATA-box binding protein associated factor 3)
- PRRG2 (proline rich and Gla domain 2)
- PTH2R (parathyroid hormone 2 receptor)
- MLLT3 (MLLT3 super elongation complex subunit)
- CTDNEP1 (CTD nuclear envelope phosphatase 1)
- MAP2K5 (mitogen-activated protein kinase kinase 5)
- GALR1 (galanin receptor 1)
- ZDHHC5 (zDHHC palmitoyltransferase 5)
- C5orf63 (chromosome 5 open reading frame 63)
- RPN2 (ribophorin II)
- FN1 (fibronectin 1)
- XPOT (exportin for tRNA)
- GFUS (GDP-L-fucose synthase)
- SPG7 (SPG7 matrix AAA peptidase subunit, paraplegin)
- MYL11 (myosin light chain 11)
- RNF38 (ring finger protein 38)
- GOLIM4 (golgi integral membrane protein 4)
- WDR81 (WD repeat domain 81)
- AUTS2 (activator of transcription and developmental regulator AUTS2)
- TMEFF2 (transmembrane protein with EGF like and two follistatin like domains 2)

Gene list: SPTY2D1
SPT2, Suppressor of Ty, domain containing 1 (S. cerevisiae).  (NCBI Entrez Gene Database, 144108)
